Acetazolamide-47 mg/kg in Corn Oil-Rat-Kidney-0.25d
Rattus norvegicus, Enrichr library DrugMatrix

Set type: genes differentially expressed in rat or human cells and tissues after a compound
Resource: https://ntp.niehs.nih.gov/drugmatrix/

Up-regulated or higher (297):
Higd2a, Atp6v1h, Txndc15, Ubqln1, Cpa3, Mepce, Apoa1, Selenof, Tyrobp, Degs1, Wfdc2, Akr1b1, Ibsp, Dohh, Psmb3, Pxmp4, Ndufa10l1, Rpl6, Pgrmc1, Slco1a1, Cope, Ndufb8, Mrps7, Rps3a, Ppp1cc,
Hoga1, Rab3ip, Fmo1, Tmem50a, Tpm4, Sccpdh, Cmbl, Rheb, Fbxo9, Psmd12, Bcas2, Pklr, Suclg1, Khk, Ctsh, Slc7a12, Tmem223, Nudt4, Cyp2e1, Lamtor2, Tbca, Plekhb2, Mgll, Msrb1, Cstb,
Cox19, Ethe1, Atp6v0b, Krt7, Tsc22d3, Ugdh, Gstp1, Ndufs7, Inmt, Ssna1, Amacr, Ndufaf3, Cela1, Trappc6a, Hcfc1r1, Cltrn, Fam20c, Erp29, Src, Ldha, Adi1, Sdf2l1, Acsm2, Ypel3, Thnsl2,
Ube2v2, Rrp7a, Cdc50a, Sar1b, Rps17, Hspa5, Bsg, Serf2, Manf, Cdr2, Hspa8, Ddit4l, Tspan8, Ren, Selenbp1, Mgat3, Cpt1a, Psma2, Kmt2b, Lage3, Arf5, Gsta2, Kcna2, Pex11a, Scoc,
Zfc3h1, Slc25a33, Mgst1, Cd63, Arpc1a, Mat2b, Rpl39, Sctr, Uqcc2, Kgd4, Atp5f1d, Psma1, Ces1c, Slc27a2, Prodh2, Pccb, Acadm, Eif2s1, Fbl, Cox7a2l, Cox14, Pdia4, Acyp1, Mrps25, Timm13,
Atp6v1f, Grhpr, S100a4, Fundc1, Acaa2, Agxt2, Decr1, Ephx2, Mrpl16, Dpp7, Ywhah, Mrps5, Dcxr, Arhgap27, Rpl10, Mcee, Dnaja2, Psme1, Tmem14c, Cyb5b, Ubxn6, Slc25a20, Papss1, Dpm2, Ppp1ca,
Dusp11, Pfdn5, Nit2, Sub1, Acy1, Sft2d1, Cdk1, Gprc5c, Npc2, Brd2, Scn4a, Kdelr1, Odc1, Naxd, Copb2, Hnmt, Slc25a10, Tmlhe, RGD1561181, Chchd4, G0s2, Fxyd2, Acadl, Espn, Txndc12,
LOC103690178, Immt, Psmb10, Rtl8a, Tmem205, Eln, Rhoc, Atp5pb, Rps10, Timm8a1, Mtch2, Psme2, Pgap6, Bzw1, Guk1, Tuba1b, Baz1b, Herpud1, Idh3g, Slc22a12, Mrpl9, Snn, Imp3, Ovca2, Katnbl1,
Canx, Hspbap1, Rpl12, Psmd6, Psmd3, Slc25a3, Tarbp2, Ldhal1, Acsl4, Txnl4b, Rpl23, Akt2, Ciao2a, Slc3a1, Cbr4, Iah1, Gpx3, Cpq, Fahd1, Psmb7, Yrdc, Gdi2, Tns1, Ggh, Gsta3,
Psma6, Aldh16a1, Gclm, Grpel1, Tff3, Gemin6, C5h1orf210, Tagln, Cops9, Wdr12, Nat8f3, RGD1565157, Tsc22d1, Stard10, Csrp1, Kat2b, Acta2, Farsb, Prdx1, Nit1, Hspe1, Abcb10, Wbp2, Txn1, Creld2,
Isoc2b, Sertad1, Crym, Acsl1, Smad5, Ttc13, Mrps23, Tnfrsf12a, Hadh, Defb1, Lyz2, Tmem50b, Tmbim6, Pck1, Pbld1, Anxa1, Lamp2, Lhpp, Ndufa5, Rab11a, Zfp746, Dpys, Sag, Nipsnap1, Psph,
RGD1563521, Nubp1, Gadd45gip1, Setd3, Ccs, Lamp1, Rps6, Trir, Rarres2, Isyna1, Rps11, Tmem256, Cox7b, Ttc1, Gda, Btf3, Echs1, Rnf5, Vps29, Prpsap2, Echdc1, Tagln2

Down-regulated or lower (303):
Aadat, Abhd14a, Abhd17c, Abi1, Acp2, Acss2, Adhfe1, Adora3, Ahcy, Akr7a3, Aldh6a1, Ankib1, Ankmy2, Ankrd13c, Ankrd46, Anpep, Ap2m1, Apcs, Apoo, Arl8b, As3mt, Atg12, Atp1b1, Atp5f1a, Atp5f1c,
Atp5mc3, Atp5mf, Atp5po, Atp6ap2, Atp6v1a, Atrnl1, Baat, Bag3, Banf1, Bckdhb, Bkgd, Bnip1, Bpnt1, Bri3, Brk1, C13h1orf115, C17h6orf62-ps1, C7h8orf82, Calm3, Cbs, Cbx6, Cdh1, Cdipt, Cenatac, Cept1,
Cfap20, Cfl1, Chpt1, Churc1, Cisd1, Cisd3, Cldnd1, Clta, Cltc, Cnn3, Col18a1, Copz1, Cox18, Cr1l, Crtap, Cryz, Cul3, Cx3cl1, Cxcl12, Cxxc5, Cyb5a, Cycs, Dao, Dcn, Ddc,
Ddx6, Dlat, Dph3, Dpp4, Dus1l, Dusp7, Dync1li2, Ece1, Edf1, Eef1b2, Ehd1, Eif4e, Eif5, Eif5b-ps1, Enpep, Epcam, Ermard, Esd, Etfb, Fahd2a, Fam120a, Fbln5, Fbxo7, Fem1b, Fhl1,
Flna, Fth1, Furin, Fyttd1, Gabarap, Galm, Gclc, Gga3, Gk, Glb1, Glmp, Glod5, Glul, Gnai3, Gsr, Gstt3, Gucy1b2, H1f0, Haao, Hao2, Hbs1l, Hdip1, Hmga2, Hnrnpk, Hnrnpm,
Hsbp1, Id2, Igfbp5, Inhbe, Ip6k1, Irf2bpl, Itgb1, Itm2c, Ivns1abp, Jam2, Jkamp, Kank1, Kiaa1191, Kifc1, Klc4, Pnp, Kmo, Lactb2, Lmcd1, LOC690109, Lrp2, Lrpap1, Lsm3, Ltap1, Lypla2,
Lyplal1, Macroh2a1, Maf, Maf1, Manba, Marf1, Memo1, Mfn1, Mien1, Mif, Mpc1, Mrfap1, Mrpl15, Mrpl18, Mrpl30, Mrpl41, Mtmr4, Mxd4, Ncaph2, Ndfip1, Ndrg1, Ndufa3, Ndufs2, Nfe2l2, Nid2,
Nlgn2, Nnt, Nop58, Notch2, Nrbp2, Nrep, Nup35, Osbpl9, Osgin1, Pacc1, Pah, Palm2akap2, Papola, Papolb, Park7, Pawr, Pcbp1, Pcca, Pecr, Pex13, Pgam1, Pgcka1, Phb2, Pitpnb, Pitrm1,
Pkig, Plpbp, Plpp2, Pmpca, Polr1h, Polr2f, Pon2, Popdc2, Ppfibp1, Ppp2cb, Prelid1, Prps1, Psat1, Psma4, Psmd2, Ptcd3, Ptgds, Pts, Qki, Rab11fip3, Rab17, Rab6a, Rb1, Rbbp6, Rbbp7,
Rbp1, Rbpms2, Retsat, Rfk, Rida, Rnf10, Rnf130, Rnpep, Rpl29, Rps20, Rps8, Sdcbp, Sdhb, Sdhd, Selenoh, Selenop, Sert1, Sf3b2, Sft2d2, Slc19a1, Slc25a30, Slc25a4, Slc30a9, Slc4a4, Slc6a18,
Slco1a8, Smndc1, Smtnl2, Snw1, Snx5, Snx6, Sorbs1, Sostdc1, Sparc, Spp1, Spp2, Sptbn1, Stard7, Stmn1, Sult1c2a, Sumo3, Sypl1, Tacr1, Tcp1, Tdrd3, Tgm2, Tgoln2, Thada, Tm9sf2, Tmed2,
Tmem150a, Trim35, Tsen34, Tspan3, Tubb4b, Txnip, Ube2e2, Ube2j2, Ubl3, Uckl1, Umod, Uqcrh, Uso1, Vamp5, Vdac2, Vdac3, Vegfa, Vps25, Vrk3, Wdr1, Wdr83os, Wsb2, Xpo7, Ybx3, Ywhae,
Zc3h15-ps3, Zfp36l1, Zfp707l1
